cotinine-2011
Homo sapiens, Harmonizome dataset CMAP Signatures of Differentially Expressed Genes for Small Molecules

Set type: small molecule perturbation
Association: gene-small molecule associations by differential expression of gene following small molecule perturbation
Measurement: gene expression by microarray

Increased expression (99):
AAK1, ACAN, ADAMTS2, ADGRE1, ADORA1, ARFRP1, BCL2L1, BMP1, C1QTNF1, C6orf15, CA5BP1, CACYBP, CARTPT, CBY1, CC2D1A, CCL4, CDKN2A, CDS2, CLDN15, COQ4, CRTC1, CWF19L1, DDX3X, EIF4G3, ELMO2,
ESR2, EXTL3, FLOT2, FSCN3, GJA9, HIRA, HMGA2, HTT, IDS, IL13RA1, INO80B, IRF4, ITIH5, ITSN1, ITSN2, KCNMB4, KIFC1, KYNU, LONP2, LTB4R, MAPK10, MASP1, MED20, MED27, MKS1,
MSH3, MVP, NCR2, NLE1, NPL, OAS3, PAPPA2, PFDN4, PFKFB3, PGC, PRMT7, PRR4, PSG3, PTDSS2, PVT1, R3HDM1, RAP1GAP, REC8, RSU1, SH3BP2, SLC12A2, SLC4A2, SMAD3, SMG5, SMO,
SOX4, SPIDR, SPTB, SSH3, STK17B, STRN, STUM, SUGP1, TBC1D4, TGFB3, TM2D1, TMEM120B, TNKS2, TOR4A, TRADD, TRAF4, TREM1, TRIM9, TSC22D4, TUBD1, ZCCHC14, ZNF444, ZNF770, ZNHIT2

Decreased expression (98):
TBL3, GPATCH3, RHOH, TSR2, XDH, PPIP5K2, STARD3, NOL6, TPX2, FASTKD5, TM7SF3, JMJD4, OPHN1, POR, CD300C, PHLPP1, KCNN1, ARG1, THAP1, RARS1, CPOX, UFM1, TLE5, MANBA, GPR21,
UNKL, LRCH3, AURKAIP1, TGIF1, PGPEP1, ARHGEF1, VPS37B, MMP2, ZW10, ZNF804A, KCTD20, RLIG1, BFAR, GNA12, CPNE1, CHST4, PTPN9, PIGL, KPTN, WDR18, CTDP1, SENP2, OSTF1, ASCC1, GGH,
DYM, ANAPC10, BPNT2, DIP2A, PCDHGB5, SPX, RAD9A, MTR, TUBA3D, TMEM115, LONRF3, PLCD1, CCNP, SIRT1, CAPN1, ACP6, EMC6, MLPH, FMO4, SLC39A7, AP5S1, GMPPB, CHMP1A, CATSPERZ, HACD2,
KRT38, HERC1, RGL1, MNAT1, PCSK7, CBLL1, BBS1, TMPRSS6, S1PR4, NME6, TMEM127, MT1HL1, CHRNB2, NDUFB6, CST3, CINP, GRPR, INO80D, GAB2, ZSCAN9, STAG1, LRRC37A2, NDST2
